# GSE180304 3 V 1 ETHANOL MOUSE

Organism: Mus musculus
Source: Enrichr library RummaGEO DrugPerturbations 2025
Set type: genes differentially expressed after treatment with a drug or compound
Resource: https://rummageo.com/

Up-regulated or higher (30):
- Actl7b (actin-like 7b)
- Aldh16a1 (aldehyde dehydrogenase 16 family, member A1)
- Atxn7l2 (ataxin 7-like 2)
- Col13a1 (collagen, type XIII, alpha 1)
- Copa (coatomer protein complex subunit alpha)
- Cx3cl1 (C-X3-C motif chemokine ligand 1)
- Cyp51 (cytochrome P450, family 51)
- Dhcr24 (24-dehydrocholesterol reductase)
- Dph6 (diphthamine biosynthesis 6)
- Eef1akmt3 (EEF1A lysine methyltransferase 3)
- Efna5 (ephrin A5)
- Fam131b (family with sequence similarity 131, member B)
- Fat3 (FAT atypical cadherin 3)
- Fscn1 (fascin actin-bundling protein 1)
- Kank4 (KN motif and ankyrin repeat domains 4)
- Lratd1 (LRAT domain containing 1)
- Mageh1 (MAGE family member H1)
- Mcrs1 (microspherule protein 1)
- Ndrg4 (N-myc downstream regulated gene 4)
- Nifk (nucleolar protein interacting with the FHA domain of MKI67)
- Pacsin1 (protein kinase C and casein kinase substrate in neurons 1)
- Pop1 (processing of precursor 1, ribonuclease P/MRP family, (S. cerevisiae))
- Prmt1 (protein arginine N-methyltransferase 1)
- Ptprz1 (protein tyrosine phosphatase receptor type Z, polypeptide 1)
- Sdc3 (syndecan 3)
- Sqle (squalene epoxidase)
- Srgap1 (SLIT-ROBO Rho GTPase activating protein 1)
- Txnrd3 (thioredoxin reductase 3)
- Uba5 (ubiquitin-like modifier activating enzyme 5)
- Ubtd2 (ubiquitin domain containing 2)

Down-regulated or lower (17):
Armh1 Bltp3a Cblc Egr1 Ffar3 Fgl2 Gpr39 Gstt4 Ier2 Kcnt1 Mip Mrpl10 Msc Pten Rin2 Slc43a2 ZNF444

Study: GSE180304
